Organism: Homo sapiens
Source: Enrichr library LINCS L1000 Chem Pert
Set type: genes differentially expressed after treatment with a drug or compound
Resource: https://clue.io/

Up-regulated or higher (34):
- ADH5 (alcohol dehydrogenase 5 (class III), chi polypeptide)
- ERLIN1 (ER lipid raft associated 1)
- EP300 (EP300 lysine acetyltransferase)
- BUB1 (BUB1 mitotic checkpoint serine/threonine kinase)
- PVR (PVR cell adhesion molecule)
- APOC4 (apolipoprotein C4)
- BLK (BLK proto-oncogene, Src family tyrosine kinase)
- DKK3 (dickkopf Wnt signaling pathway inhibitor 3)
- MAPKBP1 (mitogen-activated protein kinase binding protein 1)
- IL6ST (interleukin 6 cytokine family signal transducer)
- ICAM3 (intercellular adhesion molecule 3)
- RREB1 (ras responsive element binding protein 1)
- EFHD1 (EF-hand domain family member D1)
- DUSP22 (dual specificity phosphatase 22)
- REEP4 (receptor accessory protein 4)
- CBLL1 (Cbl proto-oncogene like 1)
- CUL9 (cullin 9)
- CD81 (CD81 molecule)
- OR10J1 (olfactory receptor family 10 subfamily J member 1)
- ANKRD12 (ankyrin repeat domain 12)
- DGCR6L (DiGeorge syndrome critical region gene 6 like)
- MAPRE3 (microtubule associated protein RP/EB family member 3)
- ATP8B2 (ATPase phospholipid transporting 8B2)
- TG (thyroglobulin)
- RPA1 (replication protein A1)
- BRD4 (bromodomain containing 4)
- NR2E3 (nuclear receptor subfamily 2 group E member 3)
- CASKIN2 (CASK interacting protein 2)
- PKLR (pyruvate kinase L/R)
- C2CD5 (C2 calcium dependent domain containing 5)
- NPEPL1 (aminopeptidase like 1)
- CLN3 (CLN3 lysosomal/endosomal transmembrane protein, battenin)
- BRCA2 (BRCA2 DNA repair associated)
- CDHR1 (cadherin related family member 1)

Down-regulated or lower (55):
- ABCA5 (ATP binding cassette subfamily A member 5)
- ACAA2 (acetyl-CoA acyltransferase 2)
- ADAMTS7 (ADAM metallopeptidase with thrombospondin type 1 motif 7)
- AKT3 (AKT serine/threonine kinase 3)
- ALG12 (ALG12 alpha-1,6-mannosyltransferase)
- ALX3 (ALX homeobox 3)
- AQP1 (aquaporin 1 (Colton blood group))
- ARHGAP19 (Rho GTPase activating protein 19)
- ARHGAP25 (Rho GTPase activating protein 25)
- ARHGAP33 (Rho GTPase activating protein 33)
- ATP2B1 (ATPase plasma membrane Ca2+ transporting 1)
- ATP5MJ (ATP synthase membrane subunit j)
- BEND5 (BEN domain containing 5)
- CA4 (carbonic anhydrase 4)
- CACNB1 (calcium voltage-gated channel auxiliary subunit beta 1)
- CALU (calumenin)
- CARMIL1 (capping protein regulator and myosin 1 linker 1)
- CCL5 (C-C motif chemokine ligand 5)
- CD24 (CD24 molecule)
- CD59 (CD59 molecule (CD59 blood group))
- CDC40 (cell division cycle 40)
- CDK8 (cyclin dependent kinase 8)
- CLEC7A (C-type lectin domain containing 7A)
- DLEC1 (DLEC1 cilia and flagella associated protein)
- DOC2B (double C2 domain beta)
- EHMT1 (euchromatic histone lysine methyltransferase 1)
- EIF5A (eukaryotic translation initiation factor 5A)
- FAM149B1 (family with sequence similarity 149 member B1)
- FAM153A (family with sequence similarity 153 member A)
- FBXO9 (F-box protein 9)
- GAPDH (glyceraldehyde-3-phosphate dehydrogenase)
- GPC4 (glypican 4)
- GRM2 (glutamate metabotropic receptor 2)
- GTF3C2 (general transcription factor IIIC subunit 2)
- HBB (hemoglobin subunit beta)
- HDAC6 (histone deacetylase 6)
- HEBP1 (heme binding protein 1)
- HLA-DMA (major histocompatibility complex, class II, DM alpha)
- HLTF (helicase like transcription factor)
- IGFBP1 (insulin like growth factor binding protein 1)
- IKBKE (inhibitor of nuclear factor kappa B kinase subunit epsilon)
- JPT2 (Jupiter microtubule associated homolog 2)
- LAMA3 (laminin subunit alpha 3)
- LINC01565 (long independently transcribed non-coding RNA 1565)
- MCOLN1 (mucolipin TRP cation channel 1)
- NALF1 (NALCN channel auxiliary factor 1)
- NOP14-AS1 (NOP14 antisense RNA 1)
- P2RY14 (purinergic receptor P2Y14)
- PIN1 (peptidylprolyl cis/trans isomerase, NIMA-interacting 1)
- PRPF18 (pre-mRNA processing factor 18)
- SEC22B (SEC22 homolog B, vesicle trafficking protein)
- SH3BP5 (SH3 domain binding protein 5)
- SLC5A6 (solute carrier family 5 member 6)
- SPAG7 (sperm associated antigen 7)
- YJU2 (YJU2 splicing factor homolog)

Gene list: CPC006 SW620 6H-as605240-10.0
